Silenced gene: DDX53
Species: Homo sapiens
Database: CM4AI KOLF21J CRISPRi Gene Perturbation Atlas, Harmonizome

Up-regulated genes (294):
AADACL3 AANAT ABCA10 ABCB1 ABCC11 ACOT1 ADGRF1 ADGRG7 ADIPOQ ALDH5A1 AMER3 AMHR2 ANGPTL4 ANKRD34A ANKRD61 ANKRD63 APOBEC2 ARHGAP40 ARHGAP45 ARL15 ARMCX5-GPRASP2 ASCL3 ATOH8 ATP8B4 AUH
AVPR1A AVPR2 B3GALT6 BACE2 BAHCC1 BCL6B BNC1 BPIFC C10orf105 C11orf96 C16orf54 C1orf141 C1orf167 C1orf87 C2CD4C CA5A CAPN9 CCDC17 CCDC70 CCDC83 CCDC87 CCDC92 CD2AP CD36 CD96
CDH10 CDKN2B CFAP107 CFAP141 CHRM4 CIMIP3 CNTFR CNTN5 COL19A1 COL5A1 COL6A3 COQ3 COX4I2 COX7B2 CRH CST1 CTSS CTXND1 CXorf58 CYP4B1 DDAH2 DDC DEFB109B DGCR6L DHFR2
DMRT1 DNAH2 DNAJB13 DNASE1L2 DOK7 EDAR EHD4 EIF3B ELMOD2 EPC2 EPHA3 EYA4 EZHIP F11 F2RL2 FABP7 FAM180A FBLL1 FBXO40 FEM1B FMNL3 FMO3 FMOD FPR3 GARIN4
GH1 GJB1 GLIPR1L2 GLRA3 GOLGA6C GOLGA8R GPAT2 GPR55 GRAP2 GRAPL GREM1 GSK3A GSTT2 H1-6 HHATL HIBCH HINT1 HKDC1 HNF1A HOMER3 HOXD3 HSD11B1 IGFL4 IL16 IL17B
ITPKC KCNA2 KCNB2 KCNE4 KCNS2 KIF12 KIF2B KIR3DL2 KL KRTAP10-2 KRTAP5-2 LILRB3 LMF2 LOC107986837 LPA LRRC24 LRRK2 LRRTM1 LRRTM2 LTBP2 LTV1 LY6H LYPD5 MACC1 MAG
MAGEA2 MAGEB1 MAPK1IP1L MCF2L2 MFAP5 MICAL1 MLANA MRPS5 MS4A8 MTNAP1 MUC6 MYLK3 MYLK4 MYO3A NDUFA3 NDUFAF3 NFE2 NFYA NGRN NICOL1 NKPD1 NME2 NPPA NPSR1 NRROS
NUDT18 OAZ3 OCIAD2 OOSP1 OR7D2 P3H3 PAK1IP1 PARP15 PCDHA2 PCDHAC1 PCDHGA2 PCDHGB5 PCDHGC3 PECAM1 PEX11A PGA5 PGLYRP2 PHYHIPL PIWIL1 PKD2L1 PNMA2 POLR2G POLR2H POLR2M POU3F2
PTGDR PTRHD1 RASAL3 RBM19 RECQL5 RGL3 RGS9BP RHCG RHOJ RNF20 RNF227 ROPN1L RPGR RPL41 RSPH10B S100P SCN3A SDR16C5 SDR42E2 SELE SELENOW SHROOM1 SIM2 SIRPG SLC10A5
SLC25A25 SLC2A9 SLC45A1 SLC4A11 SLC51B SLC6A13 SLC9C2 SLCO1C1 SLFN5 SMPD1 SNTN SP100 SPDYC SPEG SPINT3 SPOCK2 SPX SRSF2 SSX1 ST3GAL2 ST6GALNAC2 SURF6 SYNC SYNGR4 SYTL5
TACR2 TAF7L TAS1R1 TBC1D3L TGM2 TGM5 THSD8 TMEM196 TMEM259 TMEM270 TMEM278 TMEM39A TMEM63B TMIGD2 TNP2 TREH TRPM5 TTLL5 TUBGCP3 UBE2A UBL7 UBR3 URAD VN1R1 VPS50
WDR37 WDR54 WFDC13 WFDC5 WLS WNT16 XKRX YKT6 ZBED6 ZBTB7C ZC3H11D ZIM2 ZNF227 ZNF575 ZNF648 ZNF677 ZNF846 ZNRD2 ZSWIM2
